Organism: Mus musculus
Source: Enrichr library Disease Perturbations from GEO
Set type: genes differentially expressed in disease samples or models against controls
Resource: http://www.ncbi.nlm.nih.gov/geo/

Up-regulated or higher (338):
Me1, Ostc, Tuba1b, Azin1, Pgk1, H2-L, Ctps1, LOC100505002, Ly6c1, Atp5c1-ps, Alox15, Hsd17b12, Adam8, Rpl7a, Ldha, Syngr2, Sec61b, Mmp12, LOC634594, Itgax, Bhlhe40, Fbp1, Rps2, Atp5mj, Lcp1,
Fcgbp, C1qc, Cox17, Litaf, Atp6v0d1, Col1a2, Tff2, Ctsc, Cd53, Abcd3, H2-Ab1, Gm10709, Tpm1, Cd14, Elob, Ighg1, Cox5b, B2m, Igkc, LOC100504882, Hc, Selplg, Tmsb4x, Ctss, Xbp1,
Adck1, Psap, C1qa, Gbp2, Sqle, Sec61g, Igkv6-15, Col3a1, Akr1a1, Igdcc3, Acsl4, Rrbp1, Prkcd, Fn1, Acot7, Arpc4, Mgp, Cfl1, Ctsb, Pigr, Hsp90b1, Atp5f1a, Col6a3, Fastk, Myl9,
F3, H2-Aa, Serpinh1, S100a6, Igkv1-117, Cstb, Aldh1a7, Uqcrh, Tgtp1, Ccl11, Ifi30, Cd9, Snrpe, Arg1, H2-D1, Ca2, Clca1, Vmp1, S100a4, Srgn, Ctsh, Rack1, Rpl10a, Rac2, Rplp1,
Arf4, Anxa2, Cd74, Col6a1, Serpina3n, Lgals3, Col6a2, Rpl36a, Pcna, Serp1, Lgals1, Ccne1, Atox1, S100a11, Uqcrq, Rnaset2a, Ca8, H2-K2, H2-DMb1, Psmb8, Muc1, Gclc, Cd52, Igk-V1, LOC100045292,
Chia1, Cd24a, AI506816, LOC100044627, Atp5mk, Rpl22l1, Pdia3, Igkv4-58, H2-K1, Ccr2, Ear2, Ighv1-54, Iigp1, LOC67527, Sptbn2, Tkt, Sod3, Atp6v0c, Jchain, Igkv4-68, Rplp0, Bsg, Thbs1, Arpc2, Laptm5,
Igkv16-104, LOC544903, Ccn2, Gsto1, Bpifb1, Mdh2, Ifitm3, Crip1, H2-Q2, Glrx, Igha, Rpl19, Ctsz, LOC382693, Rpl12-ps1, Rpl18, Rab5if, Ctsk, Eln, Arpc3, Dbi, Id2, Tmem176b, Cst3, Gm11353,
Igkv4-55, Anxa4, H2az1, Igkv4-71, Iglv1, LOC100046359, Atp11a, Vwf, Iglc2, Mthfs, Vasp, Erh, Lcn2, Ran, Nucleolin, Tubb6, Acta2, Csrp1, C3, Myh11, Gapdh, Anxa1, Serpina3g, Rps5, Ccl6,
Sdhd, Clic1, Srsf2, Snrpd2, Ighv1-74, Manf, Mpp1, Scd1, Bcl2a1d, Tyrobp, Arf1, Igkv4-91, H2-Q8, Tuba1a, Actr3, Gorasp2, Cox6a1, Rps7, Tagln, Gatm, Rpsa-ps10, Tmsb10, Gm10221, Dstn, Cox7c,
LOC100505009, Ccl17, Itm2c, D17H6S56E-5, Sat1, Col5a2, Cltc, Cox6c, Ndufb5, Msrb1, Prdx4, H2-T22, Icam1, Wfdc2, Abcf1, Psma2, Mrto4, Igkv4-70, Fcgr2b, Ighm, H2-Eb1, Chil3, Abracl, Pim1, H2-T11-ps,
Ptpn9, Sdhb, Atp5po, Mt2, Emp3, Rps28, H2-DMa, AW112010, Sec61a1, Lilrb4b, Cp, Col1a1, Rps18-ps6, Igkv4-59, Chaf1a, Mtx1, Ckb, Tmem176a, IghmAC38.205.12, Rpl41, Pla2g7, Lgmn, Lmo4, Rpn2, Hint1,
Lpp, Apbb1ip, Cox7b, Rpl23a, C1qb, Igkv6-23, Fkbp2, Nfs1, Basp1, Saa3, Plac8, Ear1, Arhgdib, Rbm3, Sprr2a1, Reg3g, Csf2ra, Gabarap, Gm7676, Ppia, Rps11, Psmb10, Ccl8, Tuba1c, Prnp,
Rps10, Plp2, Rpl34, Chi3l1, Rps26, Calm1, Lrg1, Timm23, Ankzf1, Trdv2-2, Serpinb9, Tmem250, H2-T13, Actc1, Rps6, Rpl28, Igkv8-30, Igkv12-46, Tubb5, Slpi, Timp1, C4a, LOC433053, Rpl13, Plbd1,
H2ac6, Hspa5, H2-Q7, Dscaml1, Cd63, Igkv4-74, Igk, Ccl9, Igkv4-72, Slc35b1, Tmed3, Ighg2b, Cyba

Down-regulated or lower (262):
Mypop, Ddah2, Stk40, Ces1d, Plpp1, Fmo1, Ppl, Cyp4b1, Ypel3, Svil, Hnrnph1, Abcg1, Zbtb16, Zfp94, Tsc22d1, Pgrmc1, H3f3b, Eng, Sprr2e, Bnip3l, Rnase4, Hdac7, Sprr1b, Rps27rt, Txnip,
Hp, Or13j1, Vax2, Myo1b, Cavin2, Lmo7, Hbb-b2, Mapt, Amotl2, Cdh5, Ubc, Kank3, Rpl5, BC026585, Rela, Sparcl1, Gpx3, Pcbp2, Fermt2, Serping1, F11r, Cfd, Hbb-b1, F2r, Tff1,
Selenbp1, Cyp2f2, Rnf167, Paip2, Mup2, Gsta3, Bmp6, Alas1, Ctnnd1, Cyb5a, Ldb2, Slc23a2, Pax4, Aplp2, Erv4, Sptan1, Spp1, Srsf5, Dcn, Rac1, Angptl2, Ppp2r5a, Slc3a2, Lrp1, Inpp4a,
Nedd4, Pmp22, Rab12, Fgf1, Crip2, Gm10845, Ace, Cyp2e1, Efnb2, Tspan7, Notch3, Laptm4a, Ager, Sox18, Thbd, Cdkn1c, Hopx, Lyn, Sod1, Itpkb, Rabac1, Tpt1, Sftpc, Arl2bp, Ap5s1,
Rpl21, Nrep, Lpcat1, Cat, Gsn, Grb7, Cnot12, D030029J20Rik, Igfbp6, Sypl1, Mfge8, Macf1, Itgb1, Rpl37, Ramp2, Oc90, Kctd10, Aqp1, Cyp2b10, Rere, Lims1, Nisch, Prdx6, Fth1, Ptprn,
Myh14, Cyp4b1-ps2, 5031439G07Rik, Dvl1, Ogn, Samd10, Acvrl1, Dusp1, Ephx1, Hpgd, Dipk2a, Kdr, Prx, Errfi1, Fmo3, C79777, Clic4, Qki, Snrk, Fxyd1, Msl1, Dbp, Npnt, Ltk, Emp1,
Nr1d2, Acaa2, Myzap, Ptprb, Pkd2, Serinc3, Myl7, Fhl1, Slc25a36, App, Pttg1ip, Tef, Agap1, Tjp1, Spock2, Emp2, Aldh1a1, Itm2b, Reck, Nr1d1, Tnxb, Tns2, Scgb1a1, Gstm1, Sox7,
Eif4a2, Dnaaf10, Ubb, Timp3, Mef2d, Rps23, Hsd11b1, Ctla2a, Alas2, Ahnak, Prkar1a, Myl12b, Clk1, Sprr2j-ps, Plpp3, Icam2, Pitpnc1, Myo1c, Ackr4, Ca3, Ctdsp2, Gm4983, Anxa5, Leng8, Ski,
Rag1, Inmt, Tmod3, Pon1, Cyp2a5, Aldh2, Cldn5, Lats2, Pltp, Plk3, Mxd4, Epas1, Rdx, Vamp8, Gpr50, Mcam, Shroom3, Tubb4a, Lrrc58, Lyz2, Hba-ps3, Tek, Cav1, Jarid2, Gaa,
Prdx6b, Rin2, Tspan13, Sftpb, Ralbp1, Rgcc, She, Limch1, Smad6, Klf4, Gstm3, BC037034, Msn, Hba-a1, Il27ra, Cyth3, Git1, Apoe, Oga, Vcl, Cpt1a, Eef1a1, Sptbn1, Myl12a, Vegfa,
Klf9, Ubl3, Cd93, Elovl1, Hba-a2, Csde1, Clip1, Ltbp4, Elovl5, Eif1, Id1, Gabarapl1

Gene set: Asthma, allergic C0155877 mouse GSE2276 sample 348
Study: GSE2276
